Gene list: LJP007 HCC515 24H-OTSSP167-1.11
Species: Homo sapiens
Database: Enrichr library LINCS L1000 Chem Pert
Set type: genes differentially expressed after treatment with a drug or compound
Resource: https://clue.io/

Up-regulated or higher (134):
CHRDL1, MXI1, RGS5, LGMN, HLA-DQB1, SPARCL1, CLU, DMTF1, ASPN, NQO2, ADGRF5, TRBC1, EIF5A, MBP, BSCL2, PDK3, ITPR1, CXCL12, PSENEN, AMFR, HLA-DQA1, CRISP3, CTSD, COL18A1, C1R,
EPCAM, LST1, NPC2, VWF, TRA2A, SPINT2, CYBA, CDKN1C, GPNMB, AOC3, ASAH1, LCK, EGR1, TUSC3, EVI2B, SULF1, GPX3, EGFL6, MYCN, LYZ, UGCG, ADH1B, DNPH1, GZMK, PROS1,
PRSS8, CLEC2B, MMP12, GRIA2, CPQ, CXCR4, LAMP2, CXCL9, POLR1D, BBLN, FMO2, FABP4, CCL19, SEL1L3, PECAM1, TPP1, IFI6, HLA-DPB1, FOS, CXCL13, VLDLR, PYCARD, KLF9, TCTA, COL4A3,
CTSC, PLAAT4, BAD, GALNT12, ADAM28, PTPRC, COL2A1, ST6GALNAC5, CD48, HSPB8, PLPP3, G0S2, LOX, TCF4, RPL31, ENO2, EFNB2, ZNF91, WSB1, RHOBTB3, TCTN1, SERPING1, HLA-DMB, ELOB, CYP1B1,
DICER1, BMP2, GUCY1B1, STC1, SHANK2, SERPINA1, TMSB15A, ZNF331, FRZB, CHAC1, ENPEP, NFKBIA, GATAD1, METRN, FHL1, RARRES2, IDS, XYLT1, GUCY1A1, HLA-DPA1, RTN1, TSPAN7, TMEM47, BCL2, ICAM1,
CPA3, CKLF, CHI3L1, EPHX1, SCPEP1, CCR2, SCD5, PLVAP, LDOC1

Down-regulated or lower (79):
- ACSL3 (acyl-CoA synthetase long chain family member 3)
- ATMIN (ATM interactor)
- ATP1B1 (ATPase Na+/K+ transporting subunit beta 1)
- BLCAP (BLCAP apoptosis inducing factor)
- CCL2 (C-C motif chemokine ligand 2)
- CCNA2 (cyclin A2)
- CCT5 (chaperonin containing TCP1 subunit 5)
- CDC123 (cell division cycle 123)
- CDC20 (cell division cycle 20)
- CDC42EP4 (CDC42 effector protein 4)
- CEMIP (cell migration inducing hyaluronidase 1)
- CEMIP2 (cell migration inducing hyaluronidase 2)
- CLTC (clathrin heavy chain)
- CRELD2 (CRELD disulfide isomerase 2)
- CRYBG1 (crystallin beta-gamma domain containing 1)
- DLD (dihydrolipoamide dehydrogenase)
- DNAJA1 (DnaJ heat shock protein family (Hsp40) member A1)
- EIF4G1 (eukaryotic translation initiation factor 4 gamma 1)
- FCGBP (Fc gamma binding protein)
- G3BP1 (G3BP stress granule assembly factor 1)
- GABRP (gamma-aminobutyric acid type A receptor subunit pi)
- HEATR1 (HEAT repeat containing 1)
- HMGB2 (high mobility group box 2)
- HNRNPA2B1 (heterogeneous nuclear ribonucleoprotein A2/B1)
- HSP90AA1 (heat shock protein 90 alpha family class A member 1)
- HSPA8 (heat shock protein family A (Hsp70) member 8)
- IDI1 (isopentenyl-diphosphate delta isomerase 1)
- IVNS1ABP (influenza virus NS1A binding protein)
- JADE2 (jade family PHD finger 2)
- JCHAIN (joining chain of multimeric IgA and IgM)
- KLF4 (KLF transcription factor 4)
- KLK5 (kallikrein related peptidase 5)
- KPNA2 (karyopherin subunit alpha 2)
- KRT14 (keratin 14)
- KRT15 (keratin 15)
- KRT17 (keratin 17)
- KRT23 (keratin 23)
- KRT5 (keratin 5)
- MARCKS (myristoylated alanine rich protein kinase C substrate)
- MAT2B (methionine adenosyltransferase 2 non-catalytic beta subunit)
- ME2 (malic enzyme 2)
- MSMB (microseminoprotein beta)
- MUC4 (mucin 4, cell surface associated)
- NMI (N-myc and STAT interactor)
- PCLAF (PCNA clamp associated factor)
- PCNA (proliferating cell nuclear antigen)
- PKM (pyruvate kinase M1/2)
- PMP22 (peripheral myelin protein 22)
- PNP (purine nucleoside phosphorylase)
- PPP3CA (protein phosphatase 3 catalytic subunit alpha)
- PUF60 (poly(U) binding splicing factor 60)
- RAD23B (RAD23 nucleotide excision repair protein B)
- RAE1 (ribonucleic acid export 1)
- RGS2 (regulator of G protein signaling 2)
- S100A2 (S100 calcium binding protein A2)
- S100A7 (S100 calcium binding protein A7)
- SERBP1 (SERPINE1 mRNA binding protein 1)
- SFPQ (splicing factor proline and glutamine rich)
- SLC43A3 (solute carrier family 43 member 3)
- SORL1 (sortilin related receptor 1)
- SOX4 (SRY-box transcription factor 4)
- SPARC (secreted protein acidic and cysteine rich)
- SRSF1 (serine and arginine rich splicing factor 1)
- STIP1 (stress induced phosphoprotein 1)
- SYNCRIP (synaptotagmin binding cytoplasmic RNA interacting protein)
- TCN1 (transcobalamin 1)
- TM4SF1 (transmembrane 4 L six family member 1)
- TM9SF3 (transmembrane 9 superfamily member 3)
- TOB1 (transducer of ERBB2, 1)
- TOP2A (DNA topoisomerase II alpha)
- TRAPPC3 (trafficking protein particle complex subunit 3)
- TSPAN8 (tetraspanin 8)
- TXLNA (taxilin alpha)
- TXNRD1 (thioredoxin reductase 1)
- TYMS (thymidylate synthetase)
- USP1 (ubiquitin specific peptidase 1)
- XBP1 (X-box binding protein 1)
- XPO1 (exportin 1)
- ZBTB18 (zinc finger and BTB domain containing 18)
